# SLC2A4

Organism: Homo sapiens
Source: Harmonizome dataset LINCS L1000 CMAP CRISPR Knockout Consensus Signatures
Set type: gene perturbation
Association: gene-gene associations by differential expression of gene A following perturbation of gene B
Measurement: gene expression by L1000 assay

solute carrier family 2 (facilitated glucose transporter), member 4. This gene is a member of the solute carrier family 2 (facilitated glucose transporter) family and encodes a protein that functions as an insulin-regulated facilitative glucose transporter. In the absence of insulin, this integral membrane protein is sequestered within the cells of muscle and adipose tissue. Within minutes of insulin stimulation, the protein moves to the cell surface and begins to transport glucose across the cell membrane. Mutations in this gene have been associated with noninsulin-dependent diabetes mellitus (NIDDM). [provided by RefSeq, Jul 2008] (NCBI Entrez Gene Database, 6517)

Increased expression (250):
CHP1, EIF5A, E2F2, FABP4, GRB7, AK4, GNAS, KANK1, CA2, CCND2, NUSAP1, CARMIL1, PCK1, ABHD4, F12, PDZK1, POSTN, CRABP2, PRR7, MPO, APOB, CASP2, EIF2S3, ADI1, ENPEP,
MXI1, ISG20, CYTL1, CRIP1, FGB, PRAME, ACKR3, COL11A1, DEPTOR, ALDH8A1, RBM3, MT1X, RB1, ALB, SMYD2, RRAGD, H1-2, GREM1, TPD52L1, CMAHP, PAH, PGAP3, ORC1, DIO1, IARS2,
SERPINB3, SORBS1, TOB1, GPX3, ARNT2, HNRNPL, HILPDA, SERPINB1, PTBP3, KCNJ16, CYP2E1, SSR3, GCHFR, S100A10, CIAO3, BTF3P11, PCNA, DPYS, PFDN5, CDC42SE1, S100A7, ADIPOQ, FKBP4, SPRR1B, IL6R,
SALL1, MSMO1, F3, CTSV, NME4, HSPA1A, GTF3A, S100A14, ATP2B4, ADH1B, GBA1LP, IL1RN, PPA1, ERAP2, RIDA, KLF9, F5, HPD, GABARAPL1, ZNF652, CRYL1, PCLAF, VTN, CPPED1, SPRR3,
NEDD9, PABPC3, PBLD, PAK1, TRAF3IP2, GSTA1, PSMB7, SLC17A3, SCGB2A2, KLK6, OSTF1, ZMYM2, ERP44, NACC2, GGH, TPD52, IGFBP5, PDCD2, SERPINB4, SLC25A13, PCSK5, AREG, FGG, CD200, ZNF91,
SOX11, NOX4, KRT6A, RMND1, SLC35D2, PCOLCE2, TGFA, FMO3, SPTSSA, EMX2, SURF1, SLC6A14, MFAP5, STOM, CALB2, TXN, IRS2, KCNK1, RPA3, SAT1, KRT6B, CSTA, CDT1, CAB39, SGK1,
ASPN, SET, HMGB2, AMBP, TEX10, KRT23, KDM5A, SLC2A3, KLK5, TYRP1, REV3L, ZNF395, SLC39A14, EDN3, EIF4B, NPIPB3, FANCI, CCDC198, UGP2, RBM47, POLE3, ZNF165, GABRP, GINS1, TTC9,
VTCN1, ANGPTL3, VCAN, PRTN3, KLK10, EIF3E, CCNG1, KRT5, APOC3, SELL, SCGB1D2, CES1, RORA, PLG, MS4A3, DEF8, TSC22D2, PCBP2, NRN1, ALDOB, TGIF1, UGT2B28, PIP5K1B, CCNG2, CYB5A,
CYP2C8, ANPEP, ATP6V0E2, CD36, AFM, ALDH6A1, ADM, PLPPR4, HEBP2, SLCO4C1, TFR2, PSPC1, SQLE, APOM, DCPH1, NHERF1, ERCC1, DDR2, PRKAR2B, XIC, POLR2D, SINHCAF, GPI, DUT, ABHD5,
RPL39L, LARP1, SCGB2A1, FOSB, SHMT1, SPINT1, LINC00623, ABLIM1, ARPP19, GAD1, ORM1, SERPINB2, TFPI2, CLNS1A, PHF20, RAB4A, CKS2, ARF3, SORD, TNFAIP8, SCD, MGAM, OXTR, CDH1, AUH

Decreased expression (249):
AGR2, TBX2, SIRT3, CCN2, MEF2C, RELB, MUC5B, TSPAN8, RPS4Y1, PTGDS, SRC, C1QA, MB, MYL1, TNNC1, C4BPA, RNASE1, LAMP5, C1QB, MYBPC1, NDNF, TLCD3A, IL32, IRF8, LIMCH1,
CKM, SFTPB, RNH1, DNAJC12, NR2F1, TLR4, TNNI2, REEP1, SRGN, CDH11, AP2A2, NELL1, NFKBIE, SFTPA2, NPY, ADCY3, PGGHG, EGR2, BGN, PPP1R13B, TTN, PKIA, MYOT, TNNC2, HPGD,
TSPAN13, PRF1, CTSZ, LPCAT1, CX3CR1, DPYSL2, TNS3, PLXNB2, LAMP3, FRS2, DLK1, SLIT2, ACTA1, TGFBR3, NAV3, C7, ARHGEF10, A2M, PLAT, LGALS3BP, CACNA2D2, KLHL41, LTF, PPP1R3C, ABCG1,
OLFM4, CD320, MGP, COL6A3, ARHGDIB, GSTM3, IGFBP4, TYROBP, ATP8A1, MYL2, LTB, NBL1, MARCKS, RFTN1, DKK1, IL2RB, ALOX5AP, TBC1D8, ID3, NRIP3, PMP22, NKG7, MYL11, SNAP25, MGLL,
ZFP36L1, HNMT, RBFOX2, IL7R, COL6A2, XPO7, PCP4, GNLY, LAPTM5, KCTD12, CYP4B1, SELENBP1, ZW10, TMEM176B, MALL, COL1A2, SRPX, PCSK1, CD8A, COLEC12, CSRP3, SIM2, STEAP3, KDELR3, ADGRF5,
TNNI1, KAZN, APOD, DDAH1, GZMB, PSAT1, CSF1R, TGFBR2, TCF21, CD99, ENG, BCL3, IL1R1, SGCE, SCARA3, SLC39A8, AKR7A2, SLC26A2, CLIP2, CNPY3, JCHAIN, STK10, SPAG16, CEBPA, FJX1,
MFAP4, SFTPC, ID1, SCUBE2, PTCH1, ABCC3, CCL4, RIN2, CCNB2, MYH11, SERPINH1, MCOLN1, SPOCK2, MFHAS1, POLR2L, MLPH, SASH3, SMYD3, CHGB, RUNX3, S100A6, ACTC1, RBX1, CHST1, MAGED1,
PDLIM5, KCNK3, LST1, SPON1, NKX3-1, TGM2, PTK7, MXRA7, ABCC10, GSTA4, MMP7, BIN1, CCDC86, NEFH, TYMP, MYH10, CH25H, MOXD1, HAT1, KLRK1, BCHE, CD2, ACO2, SMPX, PDGFRA,
NEFM, P2RX4, SMTN, CD3D, NECTIN3, FCGBP, TACC1, WLS, FBLN1, CLCA1, FPR3, CCL18, AMIGO2, NR2F2, RAB40B, TACC2, MFAP2, KRT20, FSTL1, POLE2, CD14, UGDH, IRF9, ATP2A2, ABR,
AKR1B1, SYNGR2, KANK2, SPON2, CCRL2, SLN, PLD3, JPT1, ISLR, CREB3L1, FCER1G, SLC7A11, PLBD1, TBL2, CIT, NDRG1, RRBP1, EEF1A2, PALLD, PNMA2, SFTPD, PAM, ENPP2, PRPH

Link: https://ncbi.nlm.nih.gov/gene/6517
